# Methyl aminolevulinate (hydrochloride)_PANC-1

Organism: Homo sapiens
Source: Harmonizome dataset Tahoe Therapeutics Tahoe 100M Perturbation Atlas
Set type: drug perturbation
Association: gene-drug perturbation associations by differential expression of gene following drug perturbation
Measurement: gene expression by RNA-seq

Methyl aminolevulinate (hydrochloride) perturbation in PANC-1 cell line (Tahoe Therapeutics)

Increased expression (100):
- AKAP12 (A-kinase anchoring protein 12)
- SUPT5H (SPT5 homolog, DSIF elongation factor subunit)
- VCL (vinculin)
- ERRFI1 (ERBB receptor feedback inhibitor 1)
- ZFP36 (ZFP36 zinc finger CCCH-type)
- MYH9 (myosin heavy chain 9)
- PABPC1 (poly(A) binding protein cytoplasmic 1)
- ZCCHC7 (zinc finger CCHC-type containing 7)
- SERPINE1 (serpin family E member 1)
- ATP13A3 (ATPase 13A3)
- PSMC4 (proteasome 26S subunit, ATPase 4)
- SRRM2 (serine/arginine repetitive matrix 2)
- EEF2 (eukaryotic translation elongation factor 2)
- VMP1 (vacuole membrane protein 1)
- TMEM41B (transmembrane protein 41B)
- FTH1 (ferritin heavy chain 1)
- WDR43 (WD repeat domain 43)
- UAP1 (UDP-N-acetylglucosamine pyrophosphorylase 1)
- EEPD1 (endonuclease/exonuclease/phosphatase family domain containing 1)
- SUCO (SUN domain containing ossification factor)
- SPRED2 (sprouty related EVH1 domain containing 2)
- CALR (calreticulin)
- VEGFA (vascular endothelial growth factor A)
- CTBP2 (C-terminal binding protein 2)
- NUP58 (nucleoporin 58)
- HSP90AB1 (heat shock protein 90 alpha family class B member 1)
- FMNL2 (formin like 2)
- COPA (coat protein complex I subunit alpha)
- TPM1 (tropomyosin 1)
- APP (amyloid beta precursor protein)
- ITGB1 (integrin subunit beta 1)
- ADAM17 (ADAM metallopeptidase domain 17)
- P4HB (prolyl 4-hydroxylase subunit beta)
- CCNL1 (cyclin L1)
- SFTPA2 (surfactant protein A2)
- GOLGA4 (golgin A4)
- PAF1 (PAF1 component of Paf1/RNA polymerase II complex)
- EIF4B (eukaryotic translation initiation factor 4B)
- ELL2 (elongation factor for RNA polymerase II 2)
- MATR3 (matrin 3)
- PDIA6 (protein disulfide isomerase family A member 6)
- SF3B1 (splicing factor 3b subunit 1)
- FXR1 (FMR1 autosomal homolog 1)
- ADM (adrenomedullin)
- KDM3A (lysine demethylase 3A)
- UBA2 (ubiquitin like modifier activating enzyme 2)
- DDIT4 (DNA damage inducible transcript 4)
- TRIO (trio Rho guanine nucleotide exchange factor)
- DCAF13 (DDB1 and CUL4 associated factor 13)
- BRD2 (bromodomain containing 2)
- MACF1 (microtubule actin crosslinking factor 1)
- EEF1A1 (eukaryotic translation elongation factor 1 alpha 1)
- WAC (WW domain containing adaptor with coiled-coil)
- HNRNPC (heterogeneous nuclear ribonucleoprotein C)
- SRP54 (signal recognition particle 54)
- MSN (moesin)
- TBC1D23 (TBC1 domain family member 23)
- KDM6A (lysine demethylase 6A)
- SEC24A (SEC24 homolog A, COPII component)
- AKT2 (AKT serine/threonine kinase 2)
- DENND5A (DENN domain containing 5A)
- EPRS1 (glutamyl-prolyl-tRNA synthetase 1)
- EIF3A (eukaryotic translation initiation factor 3 subunit A)
- ARF4 (ARF GTPase 4)
- RBPJ (recombination signal binding protein for immunoglobulin kappa J region)
- GARS1 (glycyl-tRNA synthetase 1)
- TIAL1 (TIA1 cytotoxic granule associated RNA binding protein like 1)
- NOLC1 (nucleolar and coiled-body phosphoprotein 1)
- SBNO1 (strawberry notch homolog 1)
- DGKD (diacylglycerol kinase delta)
- CNNM2 (cyclin and CBS domain divalent metal cation transport mediator 2)
- IBTK (inhibitor of Bruton tyrosine kinase)
- PTGES2 (prostaglandin E synthase 2)
- PPP3CA (protein phosphatase 3 catalytic subunit alpha)
- MYOF (myoferlin)
- RAPGEF6 (Rap guanine nucleotide exchange factor 6)
- RSL1D1 (ribosomal L1 domain containing 1)
- TFG (trafficking from ER to golgi regulator)
- TPM3 (tropomyosin 3)
- RNF145 (ring finger protein 145)
- GPRC5A (G protein-coupled receptor class C group 5 member A)
- CHD1 (chromodomain helicase DNA binding protein 1)
- JUN (Jun proto-oncogene, AP-1 transcription factor subunit)
- UBA6 (ubiquitin like modifier activating enzyme 6)
- BIRC6 (baculoviral IAP repeat containing 6)
- PSME4 (proteasome activator subunit 4)
- RHOA (ras homolog family member A)
- GSPT1 (G1 to S phase transition 1)
- DDX46 (DEAD-box helicase 46)
- ELOVL5 (ELOVL fatty acid elongase 5)
- SPTBN1 (spectrin beta, non-erythrocytic 1)
- COPB1 (coat protein complex I subunit beta 1)
- EIF4G1 (eukaryotic translation initiation factor 4 gamma 1)
- TTC3 (tetratricopeptide repeat domain 3)
- SND1 (staphylococcal nuclease and tudor domain containing 1)
- IGF2BP2 (insulin like growth factor 2 mRNA binding protein 2)
- PRRC2C (proline rich coiled-coil 2C)
- CASC3 (CASC3 exon junction complex subunit)
- SMG1 (SMG1 nonsense mediated mRNA decay associated PI3K related kinase)
- COL18A1 (collagen type XVIII alpha 1 chain)

Decreased expression (100):
RPS16, GAPDH, RPLP1, RPLP2, TMSB10, RPS8, RPLP0, RPL35A, RPS12, RPS24, PITPNC1, TM4SF1, ASPH, HNRNPA2B1, CARD18, EIF4G3, MT2A, RPL36A, S100A6, RPL38, ANKRD12, IMMP2L, RPL28, ATXN1, RPS2,
RPL12, RPS6, RPL9, RPL27A, RPL23, SLC38A2, SDK1, TBC1D8, HSP90AA1, RPL37A, RPS25, ITGA2, RPL34, EIF4G2, AGAP1, ARL6IP1, ZBTB20, ODF2L, RPS27A, KCNQ5, CENPF, AHNAK, RPL30, ZNF780B, RPS13,
NFE2L2, CALM2, TAS2R14, MYO9A, VIM, TPT1, FTL, HMGB1, NF1, ASAP1, EFNA5, RPL39, RPS5, ACTG1, TXNRD1, MBD5, RPL31, ATRX, MTHFD1L, GLCCI1, DST, BIRC2, PRELID2, RPL19, RPS19,
ACTN4, EIF1, ZC3H12B, CTSD, RPS21, RAD51B, TAF15, SPIDR, RPS20, SEPTIN7, PERP, EXOC6B, RPS17, CD44, TOP2A, RPL36, ZC3HAV1, ARB2A, BABAM2, RPS23, S100A10, ATG10, NME2, SQSTM1, OSMR
